metformin-1858
Homo sapiens, Harmonizome dataset CMAP Signatures of Differentially Expressed Genes for Small Molecules

Set type: small molecule perturbation
Association: gene-small molecule associations by differential expression of gene following small molecule perturbation
Measurement: gene expression by microarray

Increased expression (98):
MRPL44 BCKDHB BRIP1 KCTD20 BLZF1 MAZ TCF3 HDLBP TMBIM1 SLC5A2 PWP2 GK3 H2AX GALNT2 ANKS1A RXRA SORD KRIT1 SYK RAPGEFL1 RPS6KB1 CDR2L BRD4 DOCK10 CREBZF
FECH ZNF324 MINDY2 ACTN4 PHTF2 NUP188 BMP8B RWDD3 HMGN5 PPP4R3B CAMKMT PDS5A SNX29P2 RPL10 CASP2 PIM2 PPM1G PMS2P3 TLE4 DLG1 HIGD2A PRRC2B PPP4R3A CEP63 TMEM70
CEP295 ATP6V0E1 CORT TEDC2 RAD17 AIRIM APP BRIX1 MAPKAPK5-AS1 RTL8C HBEGF MED7 DHODH SIGLEC7 SERBP1 FBXO9 VPS13A ELF4 SOCS6 TSPAN3 PAQR3 NTSR1 ADAM17 DEPDC1 RPS2
MDFIC IGF2BP3 STAM2 ATF6B GOSR2 HERC4 RARS1 VIPR2 GNA13 PTPN22 SUGP1 SAT1 PLAGL1 ATXN3 NIPSNAP2 URB1 CUL5 SSBP1 S100A11 HADHA FSCN1 TMEM38B PCCA

Decreased expression (98):
SARS2, GSTA4, UAP1L1, HIRA, RRP1, TGFBR3, COX16, APH1B, CRADD, ZDHHC24, UBE2NL, ARHGAP10, LAIR2, BTNL3, RNF122, IRF1, MTERF1, CBX4, PRDM13, SCAI, UTP20, ALPK1, CLSPN, RPL32, XRCC2,
LILRA6, SNX15, CCZ1B, TCTN1, CRY2, HYAL2, DBF4B, THBS4, LOC157562, GIPC1, SNHG20, HAUS2, SPATS2, ACOT13, GINS4, RPL41, POLH, PRAF2, CDADC1, ASH1L, USP19, OPA3, B4GALT2, SLC5A5, FAAP100,
KDM8, DNAJB2, ATP8B1, HDHD3, MINDY1, MINDY3, TAB1, OAS3, ZNF350, SNRPN, LRCH3, PRRG4, INO80D, HP, C1orf35, SHPK, GUSBP3, ARMC6, SMA4, C3, ERMAP, KCNMB1, RNF2, LLGL2, KIAA0894,
PHC2, ZNF264, QTRT1, LRFN4, FBXL7, CHST10, FBXW12, LRRC37A3, FLCN, TRAIP, SUZ12P1, ZNF652, GSPT2, CCDC85C, STX1A, THEM6, TTBK2, RPS6KA4, ZNF574, MYO1E, RIN1, KIFC1, SH2D3C
